# BRD-K07546004

Organism: Homo sapiens
Source: Harmonizome dataset LINCS L1000 CMAP Chemical Perturbation Consensus Signatures
Set type: small molecule perturbation
Association: gene-small molecule associations by differential expression of gene following small molecule perturbation
Measurement: gene expression by L1000 assay

Increased expression (13):
ANKRD28, LDB1, EIF2B3, MYLK3, LMNA, KLF1, AMBN, SOCS1, IL3RA, KRTAP5-9, LEPROT, GATA1, TGM2

Decreased expression (14):
- TOPBP1 (DNA topoisomerase II binding protein 1)
- METRN (meteorin, glial cell differentiation regulator)
- EDF1 (endothelial differentiation related factor 1)
- CEP63 (centrosomal protein 63)
- C9orf78 (chromosome 9 open reading frame 78)
- SLC5A6 (solute carrier family 5 member 6)
- ANAPC13 (anaphase promoting complex subunit 13)
- OSBPL11 (oxysterol binding protein like 11)
- LINC01260 (long intergenic non-protein coding RNA 1260)
- VPS28 (VPS28 subunit of ESCRT-I)
- VAV1 (vav guanine nucleotide exchange factor 1)
- C2orf72 (chromosome 2 open reading frame 72)
- KIAA1549L (KIAA1549 like)
- PLCL2 (phospholipase C like 2)
